Organism: Homo sapiens
Source: KnockTF
Method: differential expression after knockdown or knockout of a transcription factor or cofactor; direction is not given

Most changed genes, in the source's order (500):
SPOCD1, EGR3, NETO2, VGF, LINGO1, GNG5, CMTM6, ALDOC, STC1, SLC16A3, MANEA, CA9, CNN2, CCNG1, STARD4, DRAM1, DDIT4, GNPNAT1, WARS1, SERTAD1, GULP1, TUBB2B, HMGCS1, EGR1, TRAPPC6B,
RGS5, TMEFF2, LGR4, LMLN, UNC13A, IDH1, GPX7, PNPLA3, TM7SF2, PLA2G4A, SPOPL, MDK, ROCK1P1, DNAI3, ZFP36L1, LYPD1, PHLDA2, TBPL1, FOS, BNIP3, SPRY2, MMP3, AIRIM, RND3, FGFR4,
SIAE, LY96, LYSMD3, ELOVL4, ERRFI1, KPNA5, MBTPS1, FSD1, DHCR7, GATM, INA, THBS1, TAF13, TAB3, CREBL2, MAPK8IP1, POGLUT3, TIMP2, TMEM45A, AKR1C3, ERG28, MVD, RGS4, SOCS4, NSF,
LRRC49, CORO2B, FBXO36, ACAT2, JUNB, MORC4, SERPINE1, CSRP2, SHISA6, QPCTL, COL1A2, FBLN5, SMO, CSRNP1, NT5DC2, SLC2A1, C21orf91, PGM2L1, CAP2, PRPF3, PCYT2, SESTD1, BCAT1, ARPC1B, NTSR1,
ANKRD42, SLC25A4, MRPL50, BCL10, NPR3, RHOH, PRKACB, NAA30, CCNG2, CACNG3, ZRSR2, UBE2M, PPP1CA, TFPI2, ARHGAP1, HEATR1, RFLNB, SCNM1, SAMHD1, NEFM, PDK1, RECK, TYSND1, BAMBI, NDRG2,
SERTAD4, KIF3A, PEG10, IGSF10, SPRY4, ATG14, ELL2, TOMM5, KAT2B, RHBDF1, PFKFB4, GDAP1, OTUD6B, TPRG1L, IFRD1, VPS4B, ADAM9, KIF14, BEND5, TMEM192, PABPC4, LYPLA1, GOLPH3L, TMTC4, TRIM69,
MMAB, NEK7, SNORA24, MTF2, SGMS2, ANGPTL4, KCTD9, CSGALNACT2, C10orf88, RBM7, LGALS3BP, ECH1, CDC37L1, SPRED1, SCARB1, DIPK1B, COQ10B, YRDC, SLC6A8, ZNF362, DCUN1D3, JAG1, STRA13, MVK, GPATCH4,
ISL1, RYBP, ARC, HMGCR, PPP1R15A, TBC1D5, MAP3K12, AKT1, SLC29A2, GRB2, ACAA2, SNAPIN, BOK, RAB11FIP2, S100A10, RPS23, DENR, KRT10-AS1, PARD6B, E2F7, CA11, RAMAC, TMEM123, CDC42EP3, LRP12,
EFEMP2, OAS3, MANEAL, KDELR3, SOAT1, PHTF1, SEMA3D, LOC100129034, FERMT3, PRELID2, FGF11, CCNC, TMEM107, SLC25A10, DLG4, NEDD4, ACSS2, HMGB2, RRAS, CDK8, ATP6V1A, INSIG1, RNASE4, UBASH3B, CD151,
LRRC8B, GALNT1, CLIP3, RPS26, TMEM205, NECAP1, GNE, SLC45A3, TFE3, POFUT4, VTI1A, IER2, PACSIN3, NDST4, KATNAL2, TMX3, CHST1, COL6A1, SERPINH1, GYS1, DPYSL4, IAH1, IL11, LEF1, CNDP2,
SLC35A3, SEC14L2, CENPV, MBNL3, SGF29, LRRC20, ATP6V1C1, SLC38A1, PIP4P2, SLC2A13, CCNJ, ZYX, PMP22, OAS1, SFXN2, PHAX, LPIN1, NIPSNAP2, P4HA2, NAPG, ELL, TAOK3, ABHD14A, EBI3, ZBTB17,
GCC2, SGK1, ACBD3, FXR2, TMPPE, GNB4, EPHA4, OR9A4, NUBP1, MAPKAPK3, NR6A1, FKBP9, GTF2I, BNIP3L, SLC35A4, STAM, PTPRF, ZNF92, TEX261, STAG1, MTMR2, MIDN, JKAMP, LINC03040, NARS2,
DPY19L4, VPS50, SNX12, YDJC, MORC3, TTC19, LSS, RRS1, SNORD49B, RPS15A, CD81, P4HA1, ZNF480, HCST, CREG1, MKRN2, MAD2L1, AMZ2, GPAA1, BYSL, MKRN1, CZIB, IL7R, ZC3HAV1L, EAF1,
SATB2, NEK6, CSRNP3, CBX4, FDPS, NR1H2, USP14, MAPRE3, ATP6V1B2, SPTBN1, MRPL37, KLF10, PKN3, UBE2D1, EIF2AK2, MMP1, POLR1F, MTX3, ATG10, TXNDC12, GTPBP4, LHFPL2, TPP1, PPDPF, SNX9,
TMEM198, PNO1, CKB, TRMT1, REEP5, EFNA4, SLC35F1, NAGK, MYBL1, GJA1, ABCB10, DUSP5, TRAK2, TGFB1, STX18, LY6E, NEMP2, GON7, NCBP2, EGLN3, ARPP19, PCDH17, PDIA4, FANCE, SYT11,
RUBCN, B3GALT1, RNF40, SLC6A6, ATG12, BST2, GLB1L2, IFI35, MYLIP, CXADRP2, IFT38, IFI27L2, GPR137B, SH3RF1, TMEM65, MRPS16, TST, IL1RAP, TMEM87A, ZBTB37, LBR, FBXW7, NGDN, OCRL, SLC16A13,
MOSPD1, ZBTB43, TRIM41, CHIC2, UQCRC2, POM121L10P, DPF1, PTEN, TMT1A, PIP4K2A, SOX11, SPCS3, OGDH, SAMD5, GMPR2, BAIAP2, LIPA, SDF2L1, ITGAV, DNAJC7, NOL4, C2orf42, DPF2, KCNB2, CEP15,
SPHAR, SLC44A2, LRP3, ATG4D, SLC2A4RG, SPRY1, ENOSF1, FGD6, BTBD10, ANO4, CFAP251, ASAH1, CRAT, MMP2, RAB23, CLU, FLCN, CCNE1, LCP1, EHD2, NLN, FOSL1, NXPH4, LRP4, DEPDC1,
SNORD18A, SLCO4C1, CD248, CDK6, POU1F1, LOC100129518, FBXL4, TAF9B, FAM114A1, ZBTB34, ATG5, BLTP3A, GAMT, TWSG1, PAK4, GAB1, ELOVL2, RPA1, RBM34, IFT57, ANTXR1, FEZ2, TPCN1, UBAP1, AP1S1,
STX3, TDG, F2RL2, DDX60L, CA13, TGFBI, SKP2, IFITM2, GPAM, QRSL1, NGRN, SCN8A, MRPL1, KLHL15, RNF25, HSDL1, IFITM3, LRP11, NT5DC3, RBM22, OPN3, COL5A1, LRRC40, PCDHGA11, UBR7

Perturbed factor: EGR2 (DataSet_01_243)
